Gene set: GSE120370_4_v_3_thrombin_mouse
Species: Mus musculus (genes given as human orthologs)
Database: Harmonizome dataset RummaGEO Drug Perturbation Signatures
Description: kpc par1 ko1 control strain c57bl/6 kras g12d trp53 r172h elas creer f2r ko 24h vehicle pancreatic ductal adenocarcinoma cell line vs kpc thrombin strain c57bl/6 kras g12d trp53 r172h elas creer 24h 1u/ml pancreatic ductal adenocarcinoma cell line (RummaGEO, )
Study: GSE120370
Link: https://rummageo.com/term-search?q=GSE120370
Set type: drug perturbation
Association: gene-drug perturbation associations by differential expression of gene following drug perturbation
Measurement: gene expression by RNA-seq

Increased expression (1536):
TP53BP1, SOCS7, PAK1IP1, FASTKD3, PKIG, ENDOD1, ACOT7, GGA2, ANKFY1, COLGALT1, HNRNPA0, C1orf115, LBP, CENPU, PDXDC1, ZZEF1, NRP2, INTU, C1orf50, KRTCAP3, CTNS, FAF2, PDLIM1, CYB561A3, IL1R1,
PHF23, CTNNBL1, SOX2, KLF10, ZSWIM8, SLC38A7, LRRC66, UTP4, SPECC1, ADGRE5, SMURF2, RBPJ, ATAD2B, CIART, ADCY9, HPS5, ANKRD11, TIGD2, JAG2, JMJD6, CYTH1, THRA, TTLL4, USP43, HMGN1,
SIGLEC15, PDCD6, PTPN12, KDM5B, HAUS8, RAB3IL1, MAB21L4, SREK1, MRS2, SAP18, FAM161B, PDPR, BRD9, EPHA7, RAB2B, SPEF1, YEATS2, FLT4, CDKN1A, CLK1, PBK, RCOR1, CENPF, CASP3, TBCD,
CKAP2, HAPSTR1, VEGFC, CDKAL1, EFCAB7, CNOT2, FBXO45, CHSY3, ALDH1L1, ERRFI1, FMNL1, FABP5, SLC52A3, ABCG2, MPLKIP, EPB41L2, BMP2, CASP8, CHD3, ACOX1, SEPTIN11, CRISP1, CRYZL1, RNF135, PADI2,
DSEL, HAUS1, SPHK1, NRDE2, RBM4, ARFRP1, PPP1R7, MTA2, ELF3, TENT2, L3MBTL3, ZNF8, BTF3L4, IL1R2, ZBTB1, TSC1, STK24, ARL4A, HRH1, ANK1, DBN1, OSBPL11, MOK, SMPDL3A, MEGF6,
PCK2, CD82, STAT6, EXOC3, PDCL, ADORA1, ITGB4, POF1B, ATP5PO, TCF7L2, EEPD1, MRM3, PATZ1, WDR45B, SYK, NDRG2, MRPS27, HNRNPUL1, DISP2, CEP20, HOXA1, KIF3B, RARB, ADAMTS4, NCMAP,
ARID5A, GFOD1, CBR1, ADAM9, FCF1, SPATS2L, CEP162, TMEM260, ZNF184, MEX3A, SRL, ZNF703, HS3ST1, B3GNT3, KIF20A, TMEM8B, IL22RA1, TMEM209, GGNBP2, KCNN3, TXNRD1, MED13, RUNX1, MYOF, INPP4B,
BLOC1S5, NEURL3, CBX8, EML2, KIF22, NSA2, CDK19, CLIC4, LAMB1, GTF3C5, SEC11C, CREBBP, FERMT1, ZFPM2, ACP2, LRIG3, ATP2A3, SYNJ2, KDM4A, PIP5K1A, MEGF10, ZFP91, WIPI1, ITGA1, RASA1,
SEMA6D, LRRC55, PLK2, SPATA33, CPSF7, DGCR8, C18orf54, MIS12, PALM2AKAP2, QNG1, ACSL1, NFKBIZ, CEP89, BBS1, NIBAN2, WDR26, ARRDC3, CCNH, SOX12, TNFRSF1B, COL7A1, RBM18, ABT1, CCSER2, AOC2,
C5orf34, NCK2, PGS1, SLC17A4, DUOXA2, MAML1, SPNS2, AUNIP, CNKSR3, POLR2A, GADD45A, ODAPH, ERBIN, UCK2, EAPP, AP4M1, SNX30, TTLL3, SF1, PHF1, IL34, IFNAR1, TSPAN14, SELP, CAST,
EGFR, LMAN1L, CPE, SAXO6, LMNB1, TAOK3, CFAP141, YAE1, TMEM268, DCPH1, SLC25A37, FKBP7, ZC3HAV1, PPT1, MRPL47, GLYR1, IMPACT, MAP2K6, STAT1, OXR1, GRPEL2, ZFHX4, OLR1, DCP2, NOL7,
APIP, UBQLN1, TMA16, BAZ1A, TIMMDC1, SLC35D1, SGCB, LRATD1, CSNK1A1, POLR2H, TLE4, CTSS, LCN2, WDR35, TMEM72, ARHGAP19, CASP6, LINGO2, YARS1, SPDL1, TRAPPC5, FER1L5, SLIT2, MAPK1IP1L, NARF,
PLXNA4, FLT1, MASTL, FARP1, CSNK1D, NRIP1, CEBPG, LCAT, RRP12, CORO2A, CXADR, CA13, METTL2A, NOPCHAP1, HSPBAP1, LSG1, ORC6, USF1, WDR36, ZNF507, TCF7, KIF14, PIK3R1, DHRS3, H1-2,
TLR4, HUS1, TMEM216, GTF3C6, POC5, SRGAP1, KAT6B, TRAPPC13, LAD1, PARD3, POLQ, ELK4, NBL1, ZNF597, MBNL2, HIC2, SLC43A2, SENP2, CDK13, FADS6, UPP1, CRYBG1, CBX1, SRP68, CCL2,
B4GALT1, SESN2, HSPH1, MDM4, EIF1AD, SMAD7, CNNM4, ARHGEF39, LYN, SPACA6, CCDC50, TGDS, SERTAD4, PMEPA1, IGF2BP1, TOP3B, THOC3, ACSL5, SH3GL3, ZNF346, FUCA2, CTSO, TSC22D1, CADPS2, LBHD1,
HYPK, TSPAN12, ANKS1B, AJUBA, CGGBP1, DONSON, ARHGEF2, IFT38, BCL2, EIF4E2, SYNPR, C17orf75, B3GALNT2, PPP1R1B, DUS2, TPCN1, DNAJC10, ARHGEF7, EPN2, STARD9, NUPR1, SLC25A30, SURF6, ABCD4, VRK1,
CCNJ, ST6GAL1, XKR6, S100PBP, MELK, RAD17, NDP, CDK18, PPIC, CDH2, NID1, SPNS1, NDC80, GPCPD1, TUT7, PSD, LMLN, TERF2, ZNF654, TLCD3A, WWP2, FAM193B, MGAT4A, BRD8, TICRR,
HDAC1, FZD2, SLC15A2, TOP3A, SF3A1, CYTH2, MORC2, POP4, CPAP, GGCT, SNN, ZBED3, TMED8, PARP9, HBEGF, JMJD1C, RNF114, SLC7A5, SLC7A7, ATF5, RESP18, NAPG, MED1, SLC38A6, CDCA2,
NPRL3, ITGA6, PIGX, IGSF11, GTF2E1, CWC27, ABTB2, RNF122, SPAG5, PCDH1, PURA, TNNT2, SIRT5, PRELID1, CDR2L, PAOX, MFSD11, SCYL3, CARMIL1, BTC, CNPPD1, MST1R, RAB38, SMARCE1, CCDC163,
DNAL1, BBS5, VPS8, AARS1, CMIP, PRKAR1A, LPAR2, TIMP2, ANXA13, BMPR1A, DCAF10, DOCK4, SCN5A, ARL14EP, SLC12A2, GPR137B, MFSD1, HSPA13, NRN1, MTHFD1L, NGF, NPC2, QSOX2, DNAAF9, PGBD1,
HMOX2, EREG, GLI3, WNT7B, RABL3, SATB2, ADGRV1, F2R, POLR2D, TRIM14, BAIAP2L1, TCAF1, PGF, FANCC, TANC1, EXOC2, NCBP2, TRIB2, TBKBP1, PCDH9, TTC3, TAF15, IRF9, CFAP69, CD47,
ATXN1, DSG2, DPY19L3, GOSR1, GALC, PEA15, ZSCAN22, MTHFD2, PNPLA7, COBL, DUS1L, SLC22A23, APMAP, MIS18A, SEPTIN8, GC, EFNB2, SMURF1, MTERF3, FOXQ1, SMAP2, PARPBP, DIMT1, LRP1, AIRIM,
ZBTB39, WDR31, APBB2, ZFYVE1, TRIM46, DTX4, TRIP13, TNPO1, PRR11, CPQ, EIF2B2, PIH1D1, CDH17, C9orf72, CA8, ARL6, RERE, TAX1BP3, SLCO4A1, CDKN2B, LANCL3, NFAT5, ARHGEF3, POFUT3, APTX,
FAM168B, SYNE1, POLR3B, TXNIP, TUG1, ABR, PLXNB1, RIOX2, ORAI2, C2orf68, POGK, ZNF23, ITSN1, BFAR, PAX9, LTN1, IPPK, ANKRD28, RNF168, FOXF2, KIAA0040, ZC3H12A, RNF152, KPNA2, RASEF,
SULT4A1, RGP1, ERCC6L2, CRKL, SMTN, TRDMT1, STARD3, FLCN, PER2, RRN3, AURKA, GMNN, NTAN1, CIPC, HP1BP3, TOM1L1, CIP2A, STAP2, DMRTA2, USP49, TM9SF2, LRRC8B, CCDC9B, DUSP6, CDK6,
PTPDC1, SH3BGRL2, PPARGC1A, BCL2L2, PER3, CCDC57, IGFBP4, ANKRD10, CDKN2AIP, DRC10, NUAK2, CEACAM16, DDI2, ZFYVE19, MSRB2, MMP28, TTC23, C5orf24, CD109, NMRAL1, LGALS3BP, CCDC14, PILRA, RIOK3, IFT88,
DNMBP, ATP9A, DNAJA3, GLOD5, ZNF148, LRRC45, NUP153, ZNF782, PMAIP1, FUT8, PITPNC1, ADRA2A, KIF2C, SPRY4, BRIP1, ADAMTS6, MIX23, DIRAS2, ASXL1, DLGAP5, RMP64, UBAP1, COMT, HIF1A, ZCCHC4,
SFXN4, CXCL16, TRIB3, CDK7, CCDC150, TRAF6, RCBTB2, SACK1G, CNKSR2, CTSW, SASS6, JMY, PARP4, SPRTN, KIF2A, RBM12B, PCNT, ABCC5, G2E3, SERPINE1, IL6ST, JARID2, ALYREF, SCO1, PARG,
BIRC5, LARP4B, TNFSF4, GSAP, ENC1, LSR, KAT7, TEAD2, IRX3, SMAD5, RIN1, MAFG, FRMD4A, FLRT3, ZSWIM6, MGAT5, PDHX, ATG12, SOX4, WDR5B, MMP13, STK36, TNIP1, ZNF697, SUPT20H,
BLOC1S2, RTTN, DYRK1A, ZNF3, FNBP1, SPIDR, ZNF436, WDFY1, SERINC5, DUSP18, PROS1, MAP3K1, NTRK3, UBXN7, ZFP62, MYCN, FOXK2, RTL6, NEMP1, WDR74, BACE2, SUSD6, PAK1, CDADC1, CYB5D1,
JUP, CDCP1, PRKDC, CLCN3, HES1, LGR6, MCF2L, CDK5RAP2, PLCH1, PRPSAP2, ACSL6, RTKN, RAP1GAP2, B4GALT7, INPP5B, TMEM183A, CNDP2, SMOC1, CXXC4, MYO1B, ENGASE, NDE1, CX3CL1, PDE3B, XAF1,
DPY19L1, HBS1L, HEXD, ZFTA, PIGN, ABTB3, ADPRH, ACKR3, CYB5B, RBMS1, GATA5, CD1D, IRF8, HMMR, PITRM1, CDK2, MACROH2A1, UBE2F, AGTRAP, RPTOR, SLC26A2, GEN1, MAP4K4, SPTLC1, IFI27L2,
ZNF250, DMRTA1, PCYT1A, TTC9C, IGF2BP2, TCF24, ERLN, PEX3, TENT4A, NOSIP, C21orf91, ARAP3, CDK17, C7orf25, NOL4L, INPP5K, PRDM15, RCAN1, PPP1R12B, KLHL24, URB1, LYRM2, MARF1, UBALD2, RNASE4,
ITM2B, COL12A1, CDC25B, CNIH4, C6orf62, TIAM2, ZBTB11, MKRN3, TSTD1, THAP2, APCDD1, SHF, SIKE1, BICC1, PTPRB, NFE2L1, OGA, CENPL, MRC1, ITGB5, IFI35, RFWD3, FBLIM1, TXNDC12, BLCAP,
METTL14, EDIL3, MPZL1, MMP10, COTL1, CDYL2, ZNF169, DNAJC28, TSTD2, MUC1, METTL23, VCAM1, ACTN1, ZNF672, ZNF518B, PKP1, ZNF451, AGRN, CKS1B, NEDD9, MOB3C, HSPA2, RAP2A, ARID4B, SMPD3,
CTSL, THBS3, USP7, TES, VOPP1, KLF7, RNF225, NUSAP1, IFFO2, GNB4, TRMT61A, SLC26A9, PIP4P2, ATG9B, BDP1, ANAPC16, FRRS1, NOSTRIN, RNF182, NREP, MTERF2, CMTM3, BTG1, ZNF410, CYB561,
RNF24, FOXG1, GTPBP4, MRPL38, LMNA, PTCHD1, REPS1, HILPDA, CPD, STRN3, RBP1, ELMOD2, DUOX2, ENDOV, RASA3, MRPS23, IPO5, SLC12A7, TOP2A, HID1, SOCS3, ANXA2, MRPL39, TPMT, NAB2,
CHAC1, PLEKHO1, TMPRSS2, TASOR2, CTSE, IFRD1, XTBD1, SDE2, ATG14, ZNF221, RREB1, MKX, H3-3B, MAPK11, CNPY2, JAG1, CNTRL, IRAK3, DCTN4, ANTXR2, ADAMTSL4-AS2, PPIP5K2, GGPS1, OTOP3, PPIE,
GXYLT2, GSDMD, PTPRN, ASB7, PRNP, SLC6A9, EIF4A3, KIDINS220, ECI2, DDX19B, COL8A1, TNRC6C, MAN1A1, RIPPLY1, PFKP, DPYSL3, ARHGAP6, SIRT7, PPFIBP2, NIF3L1, UFD1, PDE7A, CCDC25, TMTC4, ELOVL7,
LINS1, TRPM2, GOLGA7, TOX4, KANSL3, GPRC5B, LIMD2, CLASP1, SKI, BHLHE40, F11R, CFLAR, ZMYND15, DMKN, PCYT1B, EXOC7, CEP72, SLC35E4, VCL, KLF5, TLN2, GJD3, BTF3, CCDC191, RANBP10,
BARD1, IFNAR2, THOC5, SPECC1L, MEX3D, H2AC25, SCRN1, PHACTR4, PCNP, ZBTB24, FGD6, GABPA, GALNT1, NSL1, ADD2, PPWD1, BORA, TATDN3, RPS23, OSCP1, TCIM, TMCC3, MALL, HR, TMEM186,
WHRN, ABHD2, GPBP1, MOCS2, ERCC8, KITLG, NFATC3, TRPA1, FBXW9, SH3KBP1, NME5, BUB1B, FAM13B, IER5, C8orf48, RGS14, SYNRG, MARK4, AKIRIN1, TMEM128, CYREN, LIN9, CTTNBP2NL, GFM2, AGAP1,
AOPEP, ARHGEF5, TMEM106A, BMPER, EVA1C, UTP15, CD44, UNC5CL, TBC1D7, PPIP5K1, ZNF24, ABITRAM, AREG, EPB41L4A, NSUN3, MLF1, EYA3, ADAMTS7, TPX2, ZC3H7A, ZSCAN12, RIOK1, PPP1R15B, BMP1, GDPD5,
DGKD, LPAR6, NOCT, SLC4A11, DOCK9, HEATR1, ZFP28, MTR, APPL2, EPS8L3, POLK, CDC14B, SDC2, ZFP41, DUSP5, SFT2D2, PARVB, PBXIP1, RRP1, TNKS, SLC27A1, SLC43A3, DNASE2, APOBR, CAMSAP2,
S100B, NHSL1, CLEC16A, MARVELD2, PIP4K2A, GABRP, ARHGEF28, PTGR3, CSF2, MBD1, NFX1, IAH1, INSM1, KANSL1L, PARL, SCRN2, CCNL2, RNF183, GOLM1, MAP1B, MRPL12, SON, HTATIP2, ECSCR, ALCAM,
SLC1A2, BMF, PNPLA6, LITAF, AP2M1, CDC20, TYW5, IPO9, RBFOX2, UIMC1, ZNF623, VDAC2, UNK, RGS20, USP22, GSE1, AGGF1, TMPO, MYCL, VIM, WDR83, CCNB2, RARS1, MAP3K2, USP36,
KRT20, CDCA8, NT5C2, CHIC2, HEXB, PDLIM7, JADE2, C1orf159, ETV5, ABL2, ABHD10, ASPA, MAST4, FBXL20, CCNT2, SPSB1, CDK4, TMEM161A, RIGI, ICE1, KCTD15, UNC13A, PLEKHF1, YPEL5, AGT,
EIF2B5, NCAM1, CDH6, FAM114A2, RMI1, TNFAIP2, APOBEC1, SPICE1, NUF2, DYRK3, NECTIN3, GSK3B, CMSS1, CTNND1, ASXL2, HBP1, DDIT4, PRKCA, TARS1, GPRIN1, CCNB1, ILDR2, TACC3, CCDC125, NPC1,
VPS41, E2F3, P4HB, DTX3L, RFFL, APP, BCHE, PLEKHA2, BFSP1, KIF21B, CDCA4, NFIL3, PRSS12, VEZF1, MRPL32, YPEL1, MICALL2, GCH1, TGFB1, ALDH1A3, SENP5, LTBP3, KLHL21, CDK20, SERF1B,
FHL2, CDK5RAP1, SYNJ1, MAML2, NLN, DCAF8, WLS, NRAS, SEPTIN9, NSD1, FARS2, EP400, KCNK2, DSPP, NOL8, NEK2, GMEB1, PMM2, GLIS3, ZDBF2, ARL5B, MTBP, CYBC1, CPEB1, TBC1D23,
MFSD6, KLHL1, PKD2L2, MED10, SLC35E2B, VPS26C, COQ10B, TRIM27, YTHDF2, RMP24, ATG10, MARK3, DNAAF19, SLC20A2, DEPDC1B, QTRT2, FXYD5, PPP1R12A, NOP16, MPPED2, APPBP2, SLC35B3, INO80C, ANKS3, CPT1B,
MEX3B, PTK2B, LDLRAD4, SMNDC1, RNF14, SLC7A6, BTBD7, NPHP1, POLD4, PKD1L1, HNF4G, RGL1, ETV4, COL4A2, SMAD1, IL1RAP, KMT5B, FBF1, RBM22, SMIM31, ARL13B, DUSP4, TMTC2, RHBDD1, LMAN2L,
DDX42, FHOD1, UBE2S, PRRG4, NT5DC3, KCNAB2, PPP1R15A, CLCF1, CNNM3, CCAR2, KLHL12, SUGT1, CENPO, UBN1, PRIMPOL, ASB1, SEMA4C, CYB5R5, CLIC6, IRF6, CCDC137, IARS1, NETO2, PDE5A, CHD5,
LPAR1, NUBP1, MTX3, CAMLG, PLIN2, DLG1, BLMH, TMEM181, KDM2A, SACK1C, SLC1A4, RFESD, FCHO1, HLCS, AK6, GIN1, DDX41, QRFP, UBAC2, AKR1E2, H2AZ2, SOX9, CCT8, EFCAB11, TMEM144,
SKA3, SMG7, RFC4, C9orf85, PTGS2, CAVIN1, SLC23A2, TNR, ANO8, MTREX, PPIL3, ULBP1, CEP19, MGME1, MARVELD3, SNRNP48, ZFAND2A, SLC38A10, UBXN2B, EFNA4, NAA35, MYO5B, CEP97, CTCF, PAG1,
PTRH2, ASPSCR1, TGFBR3L, BRD3, TBCE, EPC1, PTCD2, XPR1, GOLGA7B, RWDD2B, PPP6R3, USP3, SKA2, LAMB3, FCHSD1, TRA2B, MIS18BP1, FNBP1L, FBLN2, EMC8, PSPC1, MCM4, ZKSCAN8, CERT1, MYZAP,
MAPK12, SHMT2, ZBTB35, GCNT2, SEC14L1, MSH5, MLKL, PAXBP1, SLC9A2, HEMK2, NQO2, GTF2H1, OTUD4, CKAP2L, ZNF518A, ONECUT2, POLE3, LGALS8, MCM3AP, SLC12A6, KANSL1, LYSMD3, PARP8, SENP7, HNRNPH1,
TOR1AIP2, PLA2G4B, TTC1, DNAJC27, MAPK1, KIF18B, SNAPC3, NUFIP1, PEG10, LMAN2, INIP, MTRR, MMP15, KLHL34, PLEK2, TENM4, CAP1, ZSCAN26, EAF1, FAM151B, DDIT3, MUC5B, MSN, OMP, SMAD4,
PAM16, SYT13, CARHSP1, PGGT1B, EEF1E1, CDC42SE1, RHOBTB2, RNF38, LAMC2, MEI1, IL1B, CWC25, PRSS22, DHDDS, MB21D2, SPATA7, LIX1L, MYL6B, WASF2, ITPRIP, RALA, EHF, BRWD1, RAB24, CKS2,
PROSER1, MTMR11, EVPL, INHBA, LEPROTL1, TTC39B, CDC16, POU2F2, HMGN2, SKIL, SLC38A9, STMN1, NR2F1, TFG, GADD45G, IL18RAP, ALG9, ATF4, KNSTRN, IFT56, TOMM20, GON7, GPALPP1, CANT1, BLZF1,
NSUN2, CAV1, GGACT, RNF213, KCNN4, MACO1, KLF9, COL4A1, CBLB, CRIP1, SMG6, HNRNPH3, VEZT, TRIM35, CEP170, MIMS2, PODXL2, PDE4D, TRIP12, ZCCHC14, DHPS, SLX4IP, CENPE, SRD5A1, C6orf132,
PLPP1, ITGA2, SLCO3A1, AXL, ACSBG1, BICD2, VANGL2, TMEM138, NUDT16L1, SFXN3, ASPM

Decreased expression (1069):
NKAIN4, NCKAP1, ABCD3, NDUFV2, PSMD1, ZNF354C, EGLN3, DENND5A, MPP2, UBQLN2, ME2, DBT, APLP2, ANO6, NPNT, DUT, CCDC149, TMEM158, OGFRL1, WASHC2C, TTC38, TMEFF1, SLC39A7, ATP6AP2, ACP5,
SHROOM2, RAB6B, MTSS1, SETD5, CA12, HEBP1, NDUFA9, HADH, AMOT, C4orf54, FZD3, ADIPOR2, PLEKHA5, PPP1R26, DAP3, ZNF35, ACAA1, IKZF2, PHF8, AFF2, SLC26A11, GCK, DDX23, CENPI, SGMS2,
GPRASP1, TGFB2, FGFR2, GCLM, CAMK1D, ANKH, IGSF23, RASSF2, STK39, HACD3, CDK16, TEX2, SUCLG2, NRIP2, FZD4, ENTREP1, BCAT1, LRTM2, PROM1, PGM1, IRAK1, THYN1, FAM3A, GPR19, PLEKHH2,
KHK, CCND2, RASSF3, CAMK1, CD302, GCLC, PMPCB, ELAPOR1, RBPMS2, APEH, SLC16A10, NEIL2, TAFAZZIN, PTPN9, ZNF22, NOTCH3, ITIH2, TNFRSF1A, XRCC6, SCNN1A, EIF3B, MREG, SYNGAP1, CUL4B, HYDIN,
IGFBP5, TTC9, CC2D2A, UQCRC2, WNT5A, LPIN2, CRIM1, MANSC1, SSPN, ITPR1, ZNF251, E2F1, COL6A3, RCCD1, UBE2H, SRRM2, ARL8B, DBI, NRP1, TOP1MT, EDA, NID2, LRATD2, GRAMD2A, HOMER2,
STRAP, TSPOAP1, GPR39, MYOM1, RGS3, HUWE1, PRPS2, SELENOP, ABLIM3, MYO6, TNIK, CTDSPL, PHB2, SIK1, GFM1, UNG, HSPA8, CCDC136, GPM6B, BGN, GABARAPL1, AP1AR, ANKIB1, CERCAM, RPSA,
TCHH, M6PR, SLC44A2, IGDCC4, MSLN, MOCS1, GPR162, SEC13, METTL9, EIF2AK3, WNT10B, PPM1M, FETUB, TMEM266, USP51, FGD1, AHCY, RPLP0, RAB39B, POMGNT2, NELL2, FRMD6, CTF1, PLSCR2, SLC9A7,
COPS6, EIF4B, PSMD4, TRMT2B, BCAP31, NKTR, DDIT4L, ATP11A, ARHGEF12, KCTD17, MTTP, C1GALT1, CD81, IFIT2, FAH, SPACA7, WNK1, TMED1, ANXA9, CCDC91, CMTR1, RPL4, ACER2, PDZK1IP1, SEC24A,
HCFC1R1, KLF15, MECOM, CHST13, XBP1, PTK2, PIK3CD, FYN, VNN1, DEPTOR, CBS, BST1, FAM149A, SLC7A3, EIF3D, GNPDA2, NEURL1, ALB, PRUNE2, OAT, TMIE, EPS8, GALNT15, PYGL, TNFSF12,
TBX15, STOX2, STARD13, PPP1R9A, OSMR, SHROOM3, PPP3CA, NGEF, JMJD8, ALDH1L2, SELENOO, CHML, LRBA, THBS1, EZR, SPARC, MDH2, ACTB, SNAP25, TMEM62, MTO1, APOA1, ADGRF5, SLC33A1, ZNF25,
MAGED2, OAF, MAMLD1, GLO1, NDRG1, STXBP6, PANK1, C11orf58, PIPOX, TNFRSF21, ESRP2, LIMD1, BMS1, HIBADH, CASTOR1, SLC25A23, FOXRED1, PLA2R1, PARM1, FANCB, KANK1, PCSK9, VWA8, SOD2, TTC7A,
RRP1B, SV2C, NCOA1, SV2A, HSD17B4, EIF2S3, MATN2, KCNAB1, HCCS, DAB2, ADAMTS14, RTN4RL1, ACO2, GRIK4, ALPL, GLUD1, TMEM117, STX4, DIXDC1, DGLUCY, RGS11, LGALSL, RAMP1, RETSAT, ITGB3,
ZNF318, KIF1A, ZNF248, MAOA, LYNX1, NRK, SMIM1, SHH, PIK3R4, YBX3, STAT5A, PKHD1L1, TIMM8B, RFK, PTPN6, COPB2, BSN, FHDC1, FRMD5, PHYHD1, SERPINH1, C1orf21, MAN1C1, JPT2, FLNC,
BPNT1, CABLES1, NMT2, UCHL1, SYNPO, CDHR5, TPK1, PSTK, FZD7, MAP3K12, MED21, ZC3H6, EML4, CYP2S1, PLCXD2, MRPL3, ATP2C1, NES, AOX1, APBB1, AMOTL1, STYK1, LAYN, ECI1, ATP2A2,
SLC17A5, EXTL2, NSDHL, HDAC9, EDEM1, DQX1, MXD4, RPN1, IL13RA1, ATP6V0A4, COL4A6, TCEA3, RORB, PRELID2, F8, PALM3, SNX12, CCNI, SUPT3H, MTM1, STK38L, FDPS, MSH6, NIPSNAP2, PSMA7,
AUTS2, MAP4, STT3A, CYP1B1, G6PD, MAOB, EMC3, MMUT, C1GALT1C1, TACR1, MYO1H, AEBP2, NADSYN1, NEO1, CPN1, PIGB, IVD, CFI, SSX2IP, KLHL5, ATP5MG, EIF2AK4, SHTN1, MED14, CALR,
PDK1, ADGRG2, ALDH3A1, SLC4A4, INSIG1, STX11, TAMM41, FOXC1, ASRGL1, RESF1, MEP1A, SMTNL2, PREPL, TSPAN3, KLHL32, SUSD4, ANGPTL4, LY75, ACSL4, ARFIP2, TMED2, GLRX3, SKIDA1, ATP6V1C1, CLIC3,
CNKSR1, ENO2, MAGI3, MPP1, SRPK2, AFDN, PPM1B, NCEH1, SLC38A3, LMNTD2, KLHL23, LTK, UQCC2, AFM, NPEPL1, CDH23, EXOSC7, PLEKHB1, OPHN1, TRIM71, BMP4, LCLAT1, SQLE, CHP1, MLF2,
RUNX3, RNF113A, RRM2, LMO7, SEPHS2, MAP3K4, OVGP1, GLIPR1, IL27RA, FAM3C, SUSD1, AQP1, IPO8, CYP2R1, TPRG1, ALDH9A1, OCRL, FUNDC1, MID1IP1, MED17, NPHP3, PRKAR1B, CTSD, KHDC4, GM2A,
RHOBTB3, ENTPD2, SAMM50, FOCAD, PCOLCE, EFEMP1, TMEM219, USP47, ZDHHC9, KDM5A, TMEM38B, CYB5A, NELFE, ETNK1, GPD1L, CGN, SDR42E1, PPP1R21, YIPF2, HERPUD2, BRAP, SRGAP3, EBF4, SNCG, BICDL1,
PRR36, GAREM1, ATP7B, SUMF1, THRB, SORBS3, PARD6G, C9orf152, ITGB6, GOLPH3, C2CD5, HNRNPH2, ANO10, SPTB, SYT16, FAM234B, VSTM5, SUCLG1, ADAMTS18, KLHL38, CYP51A1, RASSF8, SULF1, TXNRD3, TBC1D5,
RTL5, KIF12, SLC48A1, RYBP, RRAGD, NKX2-3, ACAT1, MVD, RNF128, PLXNA3, RAB9A, LARGE1, HTRA1, TIPIN, SPG21, SACK1F, CAND2, MARCHF4, GAS2, CSGALNACT2, ASB8, NEDD4, B3GALNT1, TBC1D21, MCMBP,
BCL2L13, TOPBP1, PON2, CASK, MAGED1, DIAPH2, GPD2, PEX5, DLAT, TIMP3, NABP1, EPS8L2, SKP2, LAGE3, GOLT1B, UGDH, ERGIC2, PRKAG2, ARHGEF26, FAM50A, LPL, ELOVL5, BMAL2, TNFRSF10B, ERGIC1,
PFN2, CREB5, CAPRIN2, RYK, FAM120B, CTPS2, GLUL, ALDH2, FHOD3, MSL3, CDON, DEPDC7, TMOD2, STRN, GLT1D1, TSPAN2, DCBLD1, DENND2B, TGFB3, SLC16A2, TWIST1, TWF1, MMGT1, TMEM86A, OSTN,
ST3GAL1, MAP4K3, GABBR1, TMEM106B, GUSB, IDI1, FAR1, P3H3, PHKG2, BTBD3, TMED3, DUSP9, CRACR2A, RAD51AP1, NRG2, ATP8B1, C1RL, COPB1, SRPRA, RSU1, ELOVL6, SPART, AIFM1, TMEM64, PRICKLE1,
IL33, CTSF, RUVBL1, COL16A1, ABHD17C, PWWP3B, DNAJC13, ZSCAN18, RBM47, GPRIN3, MKRN2, EVI5, IGSF10, ST8SIA6, PIK3IP1, PLAU, CPXM1, HSPA14, RASGRP3, PKP4, PGRMC1, TPST1, LRRC1, PPA1, EI24,
AACS, USP9X, PTPRM, FAM114A1, ADD3, POMT1, FZD5, EXPH5, TUFM, PARP3, MVB12B, RIDA, CTHRC1, FER1L6, VPS26B, PSMD13, MAP3K13, C1orf116, ANKRD27, PRKAR2A, KLHL30, RHOQ, SQOR, XK, FAM20C,
RRAS2, PAQR5, TPI1, SSBP2, CCN1, IGSF5, USP12, SETBP1, RBBP7, HSPB6, NBEA, GJB1, SURF4, HSPB1, SHQ1, SEMA6A, DAPK2, JAK1, PRSS23, TTC21B, KIRREL3, TBC1D4, LAP3, KRT7, USP28,
EFEMP2, ANXA3, SLC6A8, TRIM24, CD53, SLC7A2, PAMR1, GCA, SLC39A8, FOXJ2, MCM6, COX7B, CHPF2, LARP1B, TRPS1, SESN3, PTPRD, MAN2A1, FUOM, HTRA2, ARHGAP44, PTER, CCN4, KAT2B, CBX7,
MARCHF3, PHKA2, TXN2, ARMCX5, PLTP, YPEL4, MANEA, DDAH1, MCAM, RAF1, HYKK, AQP5, RHNO1, CROT, GLB1, CCND1, HSD17B10, ESR1, PSMC2, EFNA5, CDKL5, DDX47, GOLIM4, IFT140, PCYOX1,
GBE1, GARNL3, DSTN, OLFML2B, ELOVL4, GRHL3, NOTCH1, ALS2CL, MRPS35, TM7SF3, DUSP16, ST3GAL5, PYGB, LAMP2, FLYWCH1, RASA2, POGLUT1, TMEM150C, LRP8, RPIA, EMD, TBC1D2B, ARHGEF16, MSMO1, MID2,
SKIC8, USP5, GNPTAB, TMEM156, MPDZ, SMPDL3B, OXSR1, POGLUT3, NADK2, SMARCA1, LRPAP1, IDH2, SLC7A8, TGFBR2, ME1, ARHGAP40, SH2D4A, FSD1, RNF10, C1QTNF6, ANTXR1, DIS3L, CELSR2, NUDT4, CMAS,
PRKX, LPCAT3, FJX1, GFER, SCARB1, TLCD4, TSPAN7, CRTAP, LRP6, ARHGAP32, IDS, ACLY, PRDM16, HAGHL, MTMR2, NCALD, ARHGAP27, ETFA, ACP6, RBP4, KSR1, RNF150, CALML4, PDXP, PGAP2,
TWSG1, CNN2, AEBP1, TFCP2L1, RAB3B, DEGS1, HSD17B8, WDR11, NHERF2, HDGFL2, GRSF1, ACAD10, INPP5F, RALGAPA2, UNC13D, PXYLP1, FBXO4, FCGRT, TARS3, SLC4A9, ASPH, HAO1, FKBP9, PIK3CB, LRCH1,
CHN2, SOX11, ZNF660, DCLK2, PPP2R2B, TCP11L1, FGB, TACC1, MAGEE1, STT3B, RELL1, NPTN, ARCN1, ATP6V1E1, IMMT, NTHL1, PRPS1, C5, SEC23IP, LDHD, OGT, LSS, VPS35L, BKGD, ERCC6L,
MTUS1, HDHD5, ZCWPW1, GBA1, PYROXD2, TBC1D8B, PMVK, GYPC, SOAT1, ACER3, PLA2G7, CSRP2, SLC44A3, CYP4B1, EBP, PTGS1, CTSC, IL17RE, UNC13C, SORD, AP2A2, DTNB, ELMO3, VSIG1, PDCD6IP,
CECR2, NIPAL2, CHAF1A, ADAM23, KRT80, CYSTM1, EPHA4, FBXO22, SERPINA7, AP1G2, DENND5B, SEL1L3, UBE2I, ABCC3, MAN2A2, FGFBP1, MLH1, HERC3, SLIT3, FAM185A, DAG1, PJA1, LFNG, OBSL1, PIR,
ASCC3, AIFM3, FAM219A, CELF2, STARD10, GFPT1, ZDHHC3, ENPEP, VAPA, NRG4, TIGIT, VCP, KCNU1, SYNGR1, SEMA4A, SFXN5, NUP98, SEC24D, STEAP1, MIA3, FAM168A, MOB3B, GPR173, RAB12, HDAC11,
CA2, CDR2, FYCO1, TMEM71, KDELR2, AZGP1, KCNK5, RNF130, MASP1, SLC25A45, MEST, DMXL2, FGF7, CDC14A, USO1, IDE, FKBP4, MMAB, EPAS1, SPINT1, CLCC1, BEND6, RABGAP1L, BPHL, SRXN1,
SIDT2, BEND4, CAMK2B, LGI2, RAI2, PFKFB3, ILRUN, MYO1E, HPRT1, FDFT1, TAF1, SLC22A4, ID2, P4HA3, SGMS1, SLC12A5, SC5D, CPNE8, MAF, MOSPD2, GGH, AK5, TSPYL2, MAPK9, PLS1,
HSD17B7, KANK2, RAB15, RIMKLA, MTMR1, FNDC4, TMEM135, MGST1, TRPM1, SNX7, TMEM150A, CACNA1A, SYAP1, DTD1, HIPK3, PRKCI, ACACA, PAK3, GNL3L, GIMAP8, HYOU1, RADX, PRELID3A, MCFD2, THSD4,
NIPAL1, GPRIN2, MPZL2, DHCR7, ABCD1, IGF2R, RNF145, ERG28, ADH7, SLC12A1, ALDH3B1, BRI3BP, SAMHD1, RFX5, IDO2, MXI1, HMGN3, DAPK1, AIM2, SRPK1, CRELD1, NT5E, MAP7, EPHB2, PALS2,
STON2, MORC4, SOWAHB, HGFAC, UHRF1, TNFRSF11B, ACADM, ALAS1, AFP, TSPAN5, TPD52L1, ZMYM3, LY6E, SLC25A13, SLC6A4, ZWINT, ENPP2, SHANK2, CFB
